Organism: Homo sapiens
Source: Harmonizome dataset Carcinogenome Chemical Perturbation Carcinogenicity Signatures
Set type: small molecule perturbation
Association: gene-small molecule perturbation associations by differential expression of gene following small molecule perturbation
Measurement: gene expression by L1000 assay

Increased expression (24):
MYLK DDIT4 TRIB3 ABCC5 HERC6 EIF4EBP1 KAT6A MPC2 GPER1 CARMIL1 PHKA1 ICAM1 NUDT9 YARS1 RXYLT1 PHGDH MTHFD2 PCK2 LCN2 AARS1 SLC43A1 HLA-DRA SMARCD2 KMT5B

Decreased expression (21):
- GOLT1B (golgi transport 1B)
- CDC25B (cell division cycle 25B)
- ADI1 (acireductone dioxygenase 1)
- ZNF586 (zinc finger protein 586)
- CDKN1B (cyclin dependent kinase inhibitor 1B)
- HMGCS1 (3-hydroxy-3-methylglutaryl-CoA synthase 1)
- CD58 (CD58 molecule)
- CCNB2 (cyclin B2)
- HMG20B (high mobility group 20B)
- LDHD (lactate dehydrogenase D)
- TCTN1 (tectonic family member 1)
- LSM5 (LSM5 homolog, U6 small nuclear RNA and mRNA degradation associated)
- OXA1L (OXA1L mitochondrial inner membrane insertase)
- EDN1 (endothelin 1)
- SNX11 (sorting nexin 11)
- CRYZ (crystallin zeta)
- PPOX (protoporphyrinogen oxidase)
- SUPV3L1 (Suv3 like RNA helicase)
- EIF5 (eukaryotic translation initiation factor 5)
- KCNK12 (potassium two pore domain channel subfamily K member 12)
- CNDP2 (carnosine dipeptidase 2)

Gene set: CRCGN014_HEPG2_24H:J04
3,3'-dimethoxybenzidine.2hcl 40.2 um perturbation at 24 h in HEPG2 (Carcinogenome)
